Gene set: BRD-K43682718_-666_HA1E_6.0_h_10.0_um
Species: Homo sapiens
Database: Harmonizome dataset LINCS L1000 CMAP Signatures of Differentially Expressed Genes for Small Molecules
Set type: small molecule perturbation
Association: gene-small molecule associations by differential expression of gene following small molecule perturbation
Measurement: gene expression by L1000 assay

Increased expression (44):
XIST, CHI3L2, IFIT1, ZNF586, VCAN, SEPTIN6, KIF5B, SCGB2A2, CXCL11, SOX11, 1060P11.3, SLC11A2, NINJ2, NIBAN1, HOPX, TNFSF10, CILP, CRIM1, IKZF1, PLSCR3, ADAMTS5, CNN3, BPHL, PLOD2, GNAS,
PTP4A3, LGALS8, PPARD, MKNK1, APBB2, GPX1, PERP, PLAAT3, PDGFRA, AZGP1, CLEC2B, GPRC5B, KRT6B, MMP9, RGS2, CD24, COXFA4L2, SCGB1D2, S100A14

Decreased expression (38):
- ZC3H13 (zinc finger CCCH-type containing 13)
- TXNL4B (thioredoxin like 4B)
- HOXC6 (homeobox C6)
- FAM13B (family with sequence similarity 13 member B)
- PRDX2 (peroxiredoxin 2)
- EIF4G1 (eukaryotic translation initiation factor 4 gamma 1)
- ADIRF (adipogenesis regulatory factor)
- ATF3 (activating transcription factor 3)
- FBXL12 (F-box and leucine rich repeat protein 12)
- FADS1 (fatty acid desaturase 1)
- EFHC1 (EF-hand domain containing 1)
- GPX2 (glutathione peroxidase 2)
- TOB1 (transducer of ERBB2, 1)
- FGFR2 (fibroblast growth factor receptor 2)
- VEZF1 (vascular endothelial zinc finger 1)
- CHD1 (chromodomain helicase DNA binding protein 1)
- EFEMP1 (EGF-like fibulin extracellular matrix protein 1)
- ATP6V0B (ATPase H+ transporting V0 subunit b)
- PIR (pirin)
- ARHGEF10 (Rho guanine nucleotide exchange factor 10)
- GSTM3 (glutathione S-transferase mu 3)
- INSIG1 (insulin induced gene 1)
- RASA1 (RAS p21 protein activator 1)
- ADI1 (acireductone dioxygenase 1)
- DUSP5 (dual specificity phosphatase 5)
- HSPA1A (heat shock protein family A (Hsp70) member 1A)
- TCIM (transcriptional and immune response regulator)
- CXCL12 (C-X-C motif chemokine ligand 12)
- COPS7A (COP9 signalosome subunit 7A)
- UBE2E3 (ubiquitin conjugating enzyme E2 E3)
- CCND1 (cyclin D1)
- ERBB2 (erb-b2 receptor tyrosine kinase 2)
- S100P (S100 calcium binding protein P)
- CXCL14 (C-X-C motif chemokine ligand 14)
- DHRS11 (dehydrogenase/reductase 11)
- TMX4 (thioredoxin related transmembrane protein 4)
- CYCS (cytochrome c, somatic)
- TGFBR2 (transforming growth factor beta receptor 2)
